Organism: Rattus norvegicus
Source: Enrichr library TG GATES 2020
Set type: genes differentially expressed in rat or human cells and tissues after a compound
Resource: https://toxico.nibiohn.go.jp/english/

Genes (55):
- Aldh1b1 (aldehyde dehydrogenase 1 family, member B1)
- Arl6 (ARF like GTPase 6)
- Atl2 (atlastin GTPase 2)
- Atxn2 (ataxin 2)
- Ccdc66 (coiled-coil domain containing 66)
- Cpa3 (carboxypeptidase A3)
- Cryz (crystallin zeta)
- Csrp1 (cysteine and glycine-rich protein 1)
- Cxcl11 (C-X-C motif chemokine ligand 11)
- Cyp26b1 (cytochrome P450, family 26, subfamily b, polypeptide 1)
- Cyp8b1 (cytochrome P450 family 8 subfamily B member 1)
- Elovl6 (ELOVL fatty acid elongase 6)
- Fabp5 (fatty acid binding protein 5)
- H6pd (hexose-6-phosphate dehydrogenase (glucose 1-dehydrogenase))
- Hectd1 (HECT domain E3 ubiquitin protein ligase 1)
- Hes6 (hes family bHLH transcription factor 6)
- Hmgn3 (high mobility group nucleosomal binding domain 3)
- Hsd17b7 (hydroxysteroid (17-beta) dehydrogenase 7)
- Hsdl2 (hydroxysteroid dehydrogenase like 2)
- Hyal3 (hyaluronidase 3)
- Igtp (interferon gamma induced GTPase)
- Il1r1 (interleukin 1 receptor type 1)
- Irs3 (insulin receptor substrate 3)
- Krt18 (keratin 18)
- Ldhd (lactate dehydrogenase D)
- LOC100911506 (uncharacterized LOC100911506)
- Mcpt1 (mast cell protease 1)
- Miox (myo-inositol oxygenase)
- Mpeg1 (macrophage expressed 1)
- Mx2 (MX dynamin like GTPase 2)
- Nipal2 (NIPA-like domain containing 2)
- Nupr1 (nuclear protein 1, transcriptional regulator)
- P2rx5 (purinergic receptor P2X 5)
- Pklr (pyruvate kinase L/R)
- Plin3 (perilipin 3)
- Pmvk (phosphomevalonate kinase)
- Popdc2 (popeye domain cAMP effector 2)
- Ptprf (protein tyrosine phosphatase, receptor type, F)
- Ripply1 (ripply transcriptional repressor 1)
- Rnf125 (ring finger protein 125)
- Sel1l (SEL1L adaptor subunit of SYVN1 ubiquitin ligase)
- Slc6a6 (solute carrier family 6 member 6)
- Slpi (secretory leukocyte peptidase inhibitor)
- Snrk (SNF related kinase)
- Ssx2ip (SSX family member 2 interacting protein)
- Sult2b1 (sulfotransferase family 2B member 1)
- Tgfbr1 (transforming growth factor, beta receptor 1)
- Tgoln2 (trans-golgi network protein 2)
- Tmem86a (transmembrane protein 86A)
- Tnfrsf9 (TNF receptor superfamily member 9)
- Traf6 (TNF receptor associated factor 6)
- Trio (trio Rho guanine nucleotide exchange factor)
- Usp12 (ubiquitin specific peptidase 12)
- Wfdc2 (WAP four-disulfide core domain 2)
- Zfhx3 (zinc finger homeobox 3)

Gene set: 3d ETN
